BA-31-KY85_10uM
Homo sapiens, Harmonizome dataset NIBR DRUG-seq U2OS MoA Box Gene Expression Profiles

Dose=10uM, 4-((Piperindin-4-yl)-phenyl)-(7-(4-(trifluoromethyl)-phenyl)-2-naphthoic acid, P2RY14 inhibitor targeting P2RY14 (Novartis, 42611190)

Link: https://pubchem.ncbi.nlm.nih.gov/compound/42611190
Set type: drug perturbation
Association: gene-drug perturbation associations by differential expression of gene following drug perturbation
Measurement: gene expression by RNA-seq

Increased expression (32):
EIF4EBP1, RPL31, SERF2, C19orf33, RPL19, SLC1A5, MT1E, GPX4, NNMT, RPL37, RPL13A, MT2A, TMSB10, RPL38, RPL15, PFDN5, RPS10, PYCR1, MRPL13, MZT2A, PHGDH, RPS21, FAU, RPLP1, WDR45,
RPS13, FTL, COX6A1, RSL24D1, ASS1, RPS27, ATF4

Decreased expression (9):
JPT1 MYL6 TUBB4B SDF2L1 RRM2 TUBB BIRC5 UBE2C TAGLN
